Set: MCF7 QUISINOSTAT 100NM 24H
Species: Homo sapiens
Database: Enrichr library Sciplex Drug Perturbation Signatures 2025
Set type: genes differentially expressed after treatment with a drug or compound
Resource: https://jaspar.elixir.no/

Up-regulated or higher (500):
ABCA5, ABCB9, ABHD3, ABTB2, ACAP2, ACOT7, ACSBG1, ACSL3, ACSS2, ACTG1, ACYP2, ADAMTS17, ADAMTS6, ADD3, ADGRV1, AFF1, AFF4, AFG2A, AGMO, AGTPBP1, AHNAK2, AKAP13, ALDOC, AMBRA1, AMN1,
ANKRD12, ANO10, AP2A1, AP2S1, APLP2, ARF4, ARFIP1, ARHGAP26, ARHGAP9, ARIH1, ARL15, ARL8B, ASCC3, ATG10, ATG4B, ATG5, ATP1B3, ATP2B1, ATP2B4, ATP5F1B, ATP5MJ, ATP6AP2, ATP6V0A1, ATP6V0D1, ATP6V1A,
ATP6V1D, AZIN1, BACH2, BAIAP2L1, BBLN, BBS9, BCKDHB, BOLA1, BSG, CA2, CADM2, CALM1, CALN1, CALR, CALU, CAMKMT, CBFA2T2, CCDC47, CCDC57, CCDC88A, CCNYL1, CCSER2, CD81, CDH12, CDK8,
CDKL5, CEACAM20, CEP112, CERS6, CFAP299, CGN, CGREF1, CHGA, CHKA, CHST11, CHURC1, CLEC16A, CLEC4C, CLIP2, CLTA, CLTC, CLU, CNKSR3, CNNM2, COG5, COL26A1, COMMD1, COPE, COX4I1, COX6A1,
CPEB3, CPEB4, CPM, CRIM1, CRY1, CST3, CTNND2, CTSB, CYP46A1, CYTH3, DACH2, DAD1, DDIT3, DENND2C, DENND4A, DENR, DHRS2, DLGAP4, DNAH7, DNAI1, DNAJC1, DNAL1, DOCK4, DOK7, DPF3,
DPM1, DYNLL2, EDA, EEA1, EEFSEC, EEPD1, EGFL7, EGLN3, ELL2, ELMO1, EML2, EML4, EML6, ENOX1, ENTPD2, EPB41L2, EPPK1, ERC1, ERN1, ETV7, EXOC6B, EXT1, EXTL3, FAM234A, FBH1,
FBXL2, FBXL20, FBXL7, FBXO11, FBXO16, FERMT2, FGD6, FGF12, FHIT, FIRRM, FMNL2, FNDC3B, FOXO1, FRMD5, FRYL, FSTL5, FTCD, FTL, FTO, GABRB3, GATAD2B, GCAT, GCLC, GCNT2, GDE1,
GDPD1, GHR, GLS2, GM2A, GMCL1, GMDS, GMNN, GNAI2, GNG7, GNS, GPAA1, GPATCH2L, GPR137C, GPR155, GRB2, GRIK5, GRN, GSK3B, H1-10, H2BC5, H2BC8, H3-3B, H3C12, H4C8, HABP4,
HECTD4, HERC1, HERC4, HIBADH, HIBCH, HIP1, HLTF, HMGCR, HOMER1, HS2ST1, HSDL2, HSP90AA1, IDH1, IDI1, IFT88, ILRUN, IMMP2L, INAFM1, INSIG1, INVS, IRGM, ISG15, ITSN1, JPT1, KANTR,
KCNAB1, KDM5B, KDM6A, KIAA1958, KIDINS220, KIF3B, KIF5C, KMT2C, KNTC1, KPNA4, KREMEN1, KTN1, L2HGDH, LAMP2, LGMN, LIMA1, LMTK2, LMTK3, LPCAT3, LPIN1, LRBA, LRP6, LYST, MACROD2, MAN1A1,
MAP3K13, MAP3K3, MARCHF6, MARK3, MAX, MBD5, MCCC1, METAP2, MFGE8, MFSD8, MGAT5, MIA3, MICU1, MINK1, MIPOL1, MLLT3, MMAB, MNAT1, MORF4L1, MPP2, MSH3, MT1X, MT2A, MUSK, MYO10,
MYO9A, NAV2, NBEA, NBEAL1, NCAM2, NCEH1, NCOA3, NDUFA2, NEK1, NFU1, NME7, NPC1, NPC2, NR4A1, NR6A1, NSMCE2, NXN, ORC4, OS9, OSBPL8, OTUD7A, OTULINL, P4HA1, P4HB, PABPC1,
PARP16, PCBP3, PCDH9, PCLO, PCMT1, PCYOX1, PEAK1, PGAP1, PGM2L1, PHF14, PIAS1, PIBF1, PIK3C2A, PIK3R4, PIP5K1A, PITRM1, PKM, PLCL1, PLD3, PLEKHM3, PLXNA3, PMEL, POLG2, PPFIA1, PPM1D,
PPM1E, PPM1L, PPP1R12B, PPP3CA, PPP4R4, PRDX1, PRIM2, PRKCA, PRKCSH, PSMD6, PSME4, PTEN, PTGES2, PTGR1, PTPN1, RAB10, RAB7A, RABGAP1L, RAD51B, RALGAPA1, RALGAPA2, RALGPS1, RARS1, RERE, RFX3,
RGS9BP, RIGI, RIOK3, RIPK1, RNASE7, RNF114, RNF138, RNF149, RNF19A, RNF216, RNFT1, RNFT2, ROBO1, RORA, RPL28, RPL3L, RPLP1, RPLP2, RPS18, RPS19, RPS2, RPS21, RPS5, RSU1, RTF1,
RTF2, RTN3, RUVBL2, RYBP, SAMD4B, SBF2, SBNO1, SCPEP1, SEC22A, SEL1L, SELENOI, SELENOP, SENP2, SENP5, SETX, SEZ6L2, SFTPA2, SGPL1, SH3GL3, SIPA1L3, SIRT2, SKP1, SLC12A2, SLC16A10, SLC25A12,
SLC25A21, SLC26A5, SLC31A1, SLC35D4, SLC35F5, SLC38A10, SLC9A1, SLIT2, SMIM8, SMYD3, SNAP29, SND1, SOAT1, SORBS1, SORT1, SPAG9, SPATA17, SPTAN1, SQSTM1, SREBF1, SSBP2, SSH2, SSR1, STAT1, STAT3,
STAU1, STK24, STK39, STRN, STXBP1, SUPT3H, SYDE2, TAOK3, TASP1, TCN2, TDRKH, TECPR1, TENM1, TEX14, TEX2, THEM4, TIMP3, TMBIM6, TMED9, TMEM120B, TMPRSS9, TMTC2, TNFRSF10B, TNIK, TNKS,
TOR1AIP2, TRAK2, TRIM2, TRIM37, TSC22D2, TTBK2, TUBA1A, TUBD1, TXNIP, TXNRD1, TYW1B, UBAP2, UBE2E2, UBE2H, UBE4A, UBL4A, UBR3, ULK4, USP25, USP32, USP9X, VCL, VDAC2, VGF, VMP1,
VPS53, VTI1A, WDPCP, WDR44, WDR70, WIPI1, WSCD1, WWOX, XPR1, XRRA1, YPEL2, YWHAB, ZBTB20, ZBTB43, ZCCHC14, ZER1, ZFP90, ZHX3, ZKSCAN1, ZKSCAN5, ZNF217, ZNF280C, ZNF438, ZNHIT1, ZSWIM6

Down-regulated or lower (498):
ABCC5, ACBD6, ACTN1, ACTN4, ADAMTS19, ADAR, ADCY1, ADCY9, ADNP, AGAP1, AGO2, AGR2, AHNAK, AK1, ALCAM, AMZ1, ANK3, ANKRD11, ANKS1B, ANLN, ANP32B, APBB2, APPBP2, AREG, ARFGEF1,
ARHGAP10, ARHGAP11B, ARID1A, ARID1B, ARID2, ARID4B, ARSG, ASAP2, ASH1L, ASPM, ATAD2, ATAD2B, ATL3, ATP1A4, ATP9A, ATRX, ATXN1, ATXN2, ATXN7, ATXN7L1, AVL9, B4GALT1, BAZ1A, BAZ1B, BAZ2B,
BCAS1, BCL2, BIRC6, BMP7, BMPR2, BPTF, BRCA1, BRCA2, BRIP1, BRWD1, BTBD7, CA12, CABLES1, CACNG4, CALCR, CANX, CAPZA1, CAPZB, CBX5, CCDC170, CCND1, CCSER1, CD151, CD63, CDK5RAP2,
CDK6, CDV3, CELSR1, CELSR2, CENPF, CENPP, CHD4, CHD9, CKAP5, CLDN3, CLIC4, CLIP1, COL4A5, COP1, COX6C, COX8A, CPA6, CREBBP, CSDE1, CSE1L, CTBP2, CTCF, CTSD, CUEDC1, CUL1,
CUX1, CXXC5, CYP1B1, CYRIB, DAAM1, DCAF7, DCDC2, DDB2, DDX6, DENND1A, DENND1B, DGKH, DIAPH1, DIDO1, DIP2C, DLG5, DNMBP, DOCK1, DOCK5, DSCAM, DSPP, DSTN, ECPAS, EEF1A2, EEIG1,
EHBP1, EIF3A, ELAPOR1, ELF2, ELOF1, ELP2, EMP2, ENO1, ENOSF1, EPHA4, ERBB3, ERBIN, ESR1, ESRP1, EVL, EXOC4, FAM193A, FANCI, FARS2, FBP1, FBXL17, FCHSD2, FDPS, FGD4, FGF13,
FLNB, FNBP1, FNBP4, FOXP1, FUT8, FZR1, GAN, GAPDH, GATA3, GFRA1, GLCCI1, GMPS, GNA14, GNAQ, GNAS, GNB1, GNGT1, GOLPH3, GPC6, GPD2, GPRC5A, GREB1, GRHL2, GSE1, GTF2I,
HACD2, HDGF, HDGFL3, HECTD1, HECW2, HMCN1, HMGB1, HNRNPA2B1, HNRNPC, HNRNPF, HNRNPU, HNRNPUL1, HS6ST3, HSPA8, HSPB1, HUWE1, IGF1R, IGFBP5, INPP4B, IP6K1, IQGAP1, IRS1, ITGB4, ITGB5, ITPRID2,
JARID2, JMJD1C, JUP, KANSL1, KAT6B, KDELR1, KDM3B, KIF13A, KIF4A, KPNB1, KRT18, KRT19, KRT8, KRT80, KYNU, LARGE1, LARP1, LARP4B, LDLR, LDLRAD4, LGALS12, LLGL2, LONRF2, LPCAT1, LPP,
LRP10, LRP1B, LSM14A, LURAP1L, LY6E, MACF1, MACROD1, MALRD1, MAML3, MAP3K1, MAP4K4, MAVS, MB21D2, MBOAT1, MCCC2, MDM2, MED13, MED13L, MIS18BP1, MKI67, MLPH, MLXIP, MROH1, MRPL13, MSI2,
MTCL2, MYH9, MYO1E, MYO5C, MYOF, NAALADL2, NAV1, NCAPG2, NCKAP5, NCOA2, NCOR1, NECAB1, NECTIN2, NFIB, NHSL1, NOS1AP, NPAS3, NPNT, NR2F2, NRCAM, NRG3, NRIP1, NRP1, NSD1, NSD2,
NT5C2, NUCKS1, NUFIP2, NUP210, OPA3, OSBPL10, PA2G4, PACS1, PAFAH1B1, PAN3, PARD3, PARD3B, PARD6B, PATJ, PAWR, PBX1, PBX3, PCDH7, PCED1B, PCSK6, PDE8A, PDS5A, PDS5B, PDXK, PDZRN3,
PGR, PHACTR2, PHC3, PIEZO1, PIK3R1, PIP4K2A, PITPNC1, PKN2, PKP4, PLCB1, PLCB4, PLXDC2, PMEPA1, POLK, PRKCE, PRLR, PRPF8, PRR11, PRRC2B, PRRC2C, PTBP2, PTK2, PTMA, PTPRE, PTPRF,
PTPRG, PTPRJ, PUM2, PXDN, QRICH1, RAB11FIP3, RAB22A, RAB31, RABL6, RACK1, RAD21, RALGPS2, RANBP17, RBL1, RBL2, RBM39, RBM47, RBPMS, RC3H1, REEP3, REV3L, RGS3, RGS6, RHOA, RHOBTB3,
RHPN2, RMND1, RNASE12, RNF115, RNF130, RNF213, RPL13A, RPL15, RPL30, RPRD2, RPS29, RPS8, RPS9, RRBP1, RREB1, RSF1, S100A11, SACK1B, SCAF11, SCD, SCUBE2, SDK1, SEMA3C, SENP6, SEPTIN9,
SET, SETD2, SGCG, SH3D19, SHANK2, SHISA9, SIDT1, SIPA1L1, SKA2, SLC24A3, SLC25A25, SLC38A1, SLC39A6, SLC7A2, SLTM, SMAD3, SMARCC1, SMC4, SMIM14, SMIM44, SMURF1, SNTB2, SON, SPATS2, SPATS2L,
SPG11, SPIDR, SPNS1, SPOPL, SPPL3, SPTSSB, SREBF2, SRGAP1, SRRM2, SRSF4, STAG2, STARD10, STARD13, STRN3, SULF2, SVIL, SYNE2, SYTL2, TANC2, TAPBP, TBC1D5, TBC1D9, TBL1X, TBL1XR1, TCERG1,
TCF12, TCF25, TENM3, TET2, TET3, TFF1, THADA, THBS1, THOC7, THRB, THSD4, TJP1, TJP2, TLK1, TLK2, TM9SF3, TMCC1, TMEM150C, TMEM164, TMEM64, TMPRSS4, TNPO2, TNRC18, TOM1L2, TOP2A,
TOP6BL, TPD52, TPD52L1, TPM4, TRERF1, TRIM28, TRIM33, TRIM56, TRIO, TRIP12, TRPS1, TSC22D1, TUBA1B, TUBB, TUG1, U2SURP, UBE4B, UBL3, UBR5, UBTF, UGDH, UNK, USP34, UTRN, VAV3,
VCP, VPS72, WDFY3, WDHD1, WNK1, WWC1, XBP1, XIAP, XPO1, XRCC5, YAP1, YWHAE, YWHAZ, YY1, ZFHX3, ZFR, ZHX2, ZMIZ1, ZMYM2, ZMYND11, ZMYND8, ZNF148, ZNRF1
